Gene list: Doxycycline (monohydrate)_A-427
Species: Homo sapiens
Database: Harmonizome dataset Tahoe Therapeutics Tahoe 100M Perturbation Atlas
Description: Doxycycline (monohydrate) perturbation in A-427 cell line (Tahoe Therapeutics)
Set type: drug perturbation
Association: gene-drug perturbation associations by differential expression of gene following drug perturbation
Measurement: gene expression by RNA-seq

Increased expression (100):
- AREG (amphiregulin)
- CCNL1 (cyclin L1)
- MED13L (mediator complex subunit 13L)
- PCBP2 (poly(rC) binding protein 2)
- SLC2A3 (solute carrier family 2 member 3)
- PABPC1 (poly(A) binding protein cytoplasmic 1)
- BIRC3 (baculoviral IAP repeat containing 3)
- TXNRD1 (thioredoxin reductase 1)
- VMP1 (vacuole membrane protein 1)
- ATP5F1B (ATP synthase F1 subunit beta)
- NDUFV2 (NADH:ubiquinone oxidoreductase core subunit V2)
- UAP1 (UDP-N-acetylglucosamine pyrophosphorylase 1)
- PHLDA1 (pleckstrin homology like domain family A member 1)
- ECT2 (epithelial cell transforming 2)
- PPP6R3 (protein phosphatase 6 regulatory subunit 3)
- BIRC2 (baculoviral IAP repeat containing 2)
- SEMA3C (semaphorin 3C)
- CDK17 (cyclin dependent kinase 17)
- HIVEP2 (HIVEP zinc finger 2)
- STARD4 (StAR related lipid transfer domain containing 4)
- ITGB1 (integrin subunit beta 1)
- PDGFC (platelet derived growth factor C)
- MDM2 (MDM2 proto-oncogene)
- TFG (trafficking from ER to golgi regulator)
- YAP1 (Yes1 associated transcriptional regulator)
- ADGRG6 (adhesion G protein-coupled receptor G6)
- POTEF (POTE ankyrin domain family member F)
- PUM2 (pumilio RNA binding family member 2)
- NEK7 (NIMA related kinase 7)
- EGLN1 (egl-9 family hypoxia inducible factor 1)
- DCBLD2 (discoidin, CUB and LCCL domain containing 2)
- ADAM17 (ADAM metallopeptidase domain 17)
- EPHA6 (EPH receptor A6)
- ETNK1 (ethanolamine kinase 1)
- TENM3 (teneurin transmembrane protein 3)
- SREK1 (splicing regulatory glutamic acid and lysine rich protein 1)
- ERRFI1 (ERBB receptor feedback inhibitor 1)
- MLLT10 (MLLT10 histone lysine methyltransferase DOT1L cofactor)
- ZBTB20 (zinc finger and BTB domain containing 20)
- FXR1 (FMR1 autosomal homolog 1)
- XPO1 (exportin 1)
- FNDC3B (fibronectin type III domain containing 3B)
- PSME4 (proteasome activator subunit 4)
- LRPPRC (leucine rich pentatricopeptide repeat containing)
- CPOX (coproporphyrinogen oxidase)
- RTN4 (reticulon 4)
- CELF2 (CUGBP Elav-like family member 2)
- UBA6 (ubiquitin like modifier activating enzyme 6)
- KDM6A (lysine demethylase 6A)
- DSCAM (DS cell adhesion molecule)
- SLC38A2 (solute carrier family 38 member 2)
- PPP2R2A (protein phosphatase 2 regulatory subunit Balpha)
- NUP58 (nucleoporin 58)
- ARHGAP12 (Rho GTPase activating protein 12)
- CLDND1 (claudin domain containing 1)
- SPAG9 (sperm associated antigen 9)
- CRISPLD1 (cysteine rich secretory protein LCCL domain containing 1)
- PDE4D (phosphodiesterase 4D)
- LUC7L3 (LUC7 like 3 pre-mRNA splicing factor)
- DHX15 (DEAH-box helicase 15)
- ATP2C1 (ATPase secretory pathway Ca2+ transporting 1)
- TBK1 (TANK binding kinase 1)
- TSC22D2 (TSC22 domain family member 2)
- ARL5B (ARF like GTPase 5B)
- GASK1B (golgi associated kinase 1B)
- GSK3B (glycogen synthase kinase 3 beta)
- NBAS (NBAS subunit of NRZ tethering complex)
- HNRNPA2B1 (heterogeneous nuclear ribonucleoprotein A2/B1)
- MGAT4C (MGAT4 family member C)
- SETD5 (SET domain containing 5)
- MEMO1 (mediator of cell motility 1)
- EEF1A1 (eukaryotic translation elongation factor 1 alpha 1)
- QKI (QKI, KH domain containing RNA binding)
- DYRK1A (dual specificity tyrosine phosphorylation regulated kinase 1A)
- ATP11A (ATPase phospholipid transporting 11A)
- OXR1 (oxidation resistance 1)
- TEAD1 (TEA domain transcription factor 1)
- NCKAP1 (NCK associated protein 1)
- MMP12 (matrix metallopeptidase 12)
- MATR3 (matrin 3)
- BCAS3 (BCAS3 microtubule associated cell migration factor)
- RICTOR (RPTOR independent companion of MTOR complex 2)
- BRWD1 (bromodomain and WD repeat domain containing 1)
- CARD16 (caspase recruitment domain family member 16)
- NKTR (natural killer cell triggering receptor)
- USP34 (ubiquitin specific peptidase 34)
- ADAM9 (ADAM metallopeptidase domain 9)
- TNRC6A (trinucleotide repeat containing adaptor 6A)
- WDR43 (WD repeat domain 43)
- SFPQ (splicing factor proline and glutamine rich)
- RB1CC1 (RB1 inducible coiled-coil 1)
- CHD1 (chromodomain helicase DNA binding protein 1)
- CLTC (clathrin heavy chain)
- MPG (N-methylpurine DNA glycosylase)
- RNF145 (ring finger protein 145)
- MKLN1 (muskelin 1)
- PDIA6 (protein disulfide isomerase family A member 6)
- ZFAND3 (zinc finger AN1-type containing 3)
- HUWE1 (HECT, UBA and WWE domain containing E3 ubiquitin protein ligase 1)
- KDM3A (lysine demethylase 3A)

Decreased expression (100):
VIM, SCD, TPT1, NLGN1, RPL35A, PTMA, RPS8, RPS3, EHBP1, CUBN, HSP90B1, NAP1L1, MYL12B, RPS27A, HSPA5, RPS12, TMSB10, ACTG1, AHNAK, RPL37A, RPL26, ZNF804A, FTL, S100A6, PCDH7,
MKI67, HMGA2, RPLP1, MYL12A, RPL12, IFIH1, RPL34, ANXA1, KPNB1, AKAP12, CAVIN1, CANX, HSP90AA1, SERPINB2, RSL1D1, PPM1G, RPL19, ALDH1A1, PITPNC1, RPS19, RPL31, YBX3, PRDX1, RPS6, RPL23,
TPM4, SMURF2, BRI3BP, CLDN1, RACK1, RPS2, RPL38, VDAC1, ERC1, ARL6IP1, GNAS, CUX1, PCDH9, ASPH, RIMS2, RPS29, GCG, ANKRD12, DOCK1, GJA1, FGFR1, SRGAP1, RPL36, LRRC23, RASAL2,
NR2F1, RPL36A, SEMA3A, RPL18, RPS27, INTS6, HSPA8, R3HDM2, RPL7A, TANC2, CCND1, L3MBTL4, TPI1, TBCA, MACF1, EIF4G3, DNAJA1, PA2G4, NARS1, ENO1, SLC38A1, DIAPH2, RPL10A, CCDC47, RNF213
